Gene list: PIAS3
Species: Homo sapiens
Database: Harmonizome dataset CM4AI KOLF21J CRISPRi Gene Perturbation Atlas
Description: protein inhibitor of activated STAT, 3. This gene encodes a member of the PIAS [protein inhibitor of activated STAT (signal transducer and activator of transcription)] family of transcriptional modulators. The protein functions as a SUMO (small ubiquitin-like modifier)-E3 ligase which catalyzes the covalent attachment of a SUMO protein to specific target substrates. It directly binds to several transcription factors and either blocks or enhances their activity. Alternatively spliced transcript variants of this gene have been identified, but the full-length nature of some of these variants has not been determined. [provided by RefSeq, Jul 2008] (NCBI Entrez Gene Database, 10401)
Set type: gene perturbation
Association: gene-gene perturbation associations by differential expression of gene A following perturbation of gene B
Measurement: gene expression by RNA-seq

Increased expression (185):
ZAP70, LMO1, EPPIN, UGT1A8, SCGB3A1, SERPINA12, NPPB, MS4A4A, TP73, WDR87, FAM167A, TNFRSF13B, CSRP3, LAPTM5, TPBGL, GPR4, LIPK, OAS1, MUC5B, FOXR1, CPLX3, CPLX4, CAPS, HBZ, S100A5,
LGI1, PSCA, SLC28A3, LCN12, ZNF556, ACER1, CYP4F12, BIRC3, MYCT1, SCNN1G, ASB12, PAX6, RHOXF2, PCDHB11, DSG1, APOBEC3H, CLDN16, GPX6, ST6GALNAC1, ROPN1B, ZAR1, GIPC3, IRAG2, CCDC9B, NSG2,
CCDC198, ACOD1, DNAAF6, STPG3, POU2AF2, H3-7, SPATA31G1, TFF2, ASB5, C3orf80, TMCO2, OR11A1, TFEC, MIP, ZAN, APOBEC1, PRR18, MYOT, SLC12A3, PLB1, SAA4, OPN5, STARD6, NPIPB8, ZG16B,
HTR3C, LOC124900192, EMP1, TEKT2, ADGRF1, C20orf144, PATE2, ZC3H12D, TRPM8, CLCNKB, LSMEM1, TEX36, ACSBG2, B4GALNT2, BPIFC, ZBED6, SLX1A, CARNS1, POU3F3, GABRR1, ADAM7, RSPH10B, C11orf91, DRD5, APBB1IP,
SCGB1D2, MUC13, LCT, SOWAHA, BAIAP3, TAT, FZD1, NUTM2F, PF4V1, IL37, GPR17, FAM151A, IL23R, SLC36A3, FGF9, ERAP2, ADAM18, LRRN4, BAHCC1, EPHB3, TMEM132C, LOC105378220, PLXNA2, TMEM184A, CACNG3,
CDCP2, LPA, SLC38A3, MOBP, NRGN, CAPSL, OTP, FXYD4, NPR3, XIRP2, SMCO2, PRSS36, C1orf94, GRK3, GLYR1, SPMIP3, PLAC8, RBM45, LBR, OSBPL11, ITIH5, ELP1, SPN, CLDND2, E2F7,
RHOT1, IQCN, PAX7, PIGBOS1, BTN3A3, PCDH7, PDZD7, SMIM3, MRPL32, UBL5, DAPK1, RNF31, CSTL1, FARP2, AKAP12, HKDC1, TAS2R19, ANKHD1, MAST3, LYAR, ECE1, TMEM218, RAB9A, FHL1, VSTM2A,
EIF2B2, RPL37, H4C3, ATP5IF1, TACR3, STARD4, CCDC88A, HCN1, LRP3, ARHGAP32

Decreased expression (95):
AQP4, ACSL5, G0S2, OTX1, PRB2, ADRA1D, VSTM2B, SYT5, CCDC83, CPB2, LCNL1, EDN3, OIT3, KCNE1, PRKCG, A1CF, SP6, ETV2, PRELP, NWD2, ICAM5, GJB3, NRSN1, BTBD19, CCDC38,
WNT16, CYS1, LPAR5, PENK, GGTA1, FAIM2, SERPINB8, ETV3L, ZNF831, UBE2L5, TF, FGR, CDK20, UTS2R, CCER2, TBXA2R, SCN1B, RGL4, SH2D3A, DCUN1D4, KPNA6, FKBP6, MXRA8, S1PR1, GTF2IRD2,
NDC80, USP15, UCHL3, GANC, PMM1, FXYD1, PCMT1, TSPYL1, TOMM22, ALKBH1, TKFC, TIMM10B, PLD6, PTAFR, TXNL1, SYT17, CPEB2, KIAA0930, RETREG3, WASHC2A, PPP1R37, DRC3, MPPED1, RAMACL, ADH6,
CACNA2D2, NUDT9, DHX16, ADRA1A, GNAI2, FCER1G, GPR162, PTK2, LEMD2, ENSA, BAK1, VRK2, UBAC2, CORO2A, RREB1, MMACHC, ZFYVE16, SKAP1, IFI30, MPV17L
